# BRD-K97064059

Organism: Homo sapiens
Source: Harmonizome dataset LINCS L1000 CMAP Chemical Perturbation Consensus Signatures
Set type: small molecule perturbation
Association: gene-small molecule associations by differential expression of gene following small molecule perturbation
Measurement: gene expression by L1000 assay

Increased expression (216):
MAN2B1, RARRES1, PROS1, RSRC1, MYCBP, WSB1, NIPSNAP1, MDM2, COPZ2, POLDIP2, MED28, CRYL1, GSTA4, ZNHIT3, MXD3, TMEM14A, ZNF195, KRR1, IFT52, ANXA4, SGCE, MTUS1, GFUS, EML4, LRRC40,
NPY6RP, THBS2, CIB1, PPIC, GTPBP8, ZDHHC13, TBC1D8B, RAB40B, MAGEH1, PRSS12, BDH2, BECN1, PLA1A, TRIM31, B4GAT1, USP14, RWDD2B, SMARCD3, AHCY, PKD2L1, FGA, RCN2, NDUFC1, FGG, YBX3,
ARL6IP5, ZNF277, FGB, TMEM231, PSMB4, PSMB3, PAFAH1B3, SCD5, TBC1D16, BTG3, IFT22, NUDT6, PMS2P5, TUBA4B, LSM6, ARFIP2, CIRBP, OPHN1, ERCC1, EFNA3, RAB8B, KIF25, LOX, CYB5B, DECR1,
HSPA14, RNF141, CFI, TM2D1, SSR3, QRSL1, SGK2, FGL1, KCNC3, SF3B5, ATP5PO, AP1G2, LAMTOR3, HRK, SSH3, ZFHX4, USP39, SKIC8, MT1E, DGUOK, FKBP1B, MAPK9, EPO, UEVLD, HIPK2,
ETHE1, MRPL48, LGALSL, RMND1, COQ10B, BCCIP, TMEM50B, SPIDR, KCNK1, ELAC1, PNPO, SAP30, ALDH1A1, PRPF39, STON1, KRT19, CPNE1, RBPJL, ANKZF1, COL4A3, TMEM134, DPH5, FBXO40, S1PR1, SUMO4,
CRYZL1, GSTO1, TFCP2L1, GATB, PIK3IP1, SYNGR2, ARMCX3, LARP7, PGRMC1, RARRES2, OCA2, ALDOC, TSPAN31, SAV1, TCTN2, AP1B1, RARB, WDR91, GABRP, BICDL1, CALU, TIMM23, CETN2, TTLL3, TRIM13,
GINS1, RBX1, SOX4, DCPH1, SLC2A10, BBS1, ALOX5, BBOF1, SCAF8, PDCD6, SCD, KLF9, NEIL1, PCMT1, LAMTOR5, FZD6, GID8, RRAS2, RAB31, IFT57, SEMA4F, CBY1, HOXC6, RNFT2, MEGF8,
GOLIM4, BEX4, EYA1, COA3, ACOT13, ADH7, ELP3, UBE2V1, HNRNPL, ABCD3, DYRK4, HSBP1, PHYH, HOXB9, MYB, PRKAG2, UTY, EXOSC8, NDUFB5, IKBKB, COMMD3, ZKSCAN1, BAG1, CP, PCGF2,
DNAJC22, DAPK2, ATF6B, HAND1, NFIX, CHMP1B, LSM4, EHF, SLC5A5, FLT3LG, SPA17, NUTF2, ENY2, PDCD10, PLXNB1, CD79B

Decreased expression (424):
OR6A2, RAVER2, XCR1, OR11A1, NR5A1, PPBPP2, B3GALT1, NUDT7, APC, OR2F2, PPP1R11, BYSL, CALCB, TAS2R16, MGAT4C, CHRM2, MS4A2, KIAA1549L, IFNW1, MCF2, PRDM14, ZNF174, UBE3A, CCDC88C, FCGR1A,
ISOC1, ARF1, NOX3, PAPOLB, OR7A10, NARS1, TMEM39B, TDRKH, SAP30L, MAML3, RABIF, ZNF391, GCM2, CLDN6, KNOP1, SLC2A4, NPVF, PSIP1, EXOC6B, HGFAC, GPR176, GRIK3, POLR3B, FBXO28, GNRHR,
MIA2, ZNF480, BPESC1, KLHL18, IMPG1, IFNA8, ZIC3, OTOR, CHML, PURG, CTAGE1, CYRIA, SH3GL2, OR2J3, LCOR, FXR2, APOL5, STAT1, URB2, NSUN7, FBXW11, LIM2, BMP8B, PARP8, ZNF471,
SPICE1, LDHAL6B, ZNF81, SEZ6L, KRTAP9-9, RIC8B, ZNF41, GYPA, ADAMTS7, TNN, ERCC6L, SLC22A1, DGCR5, ZFAND5, TAP1, MYO3A, TNP2, DIAPH1, HNRNPA3P1, MTMR7, NIN, BEGAIN, FCN1, OPN1SW, FAM135A,
WARS1, PCDHA6, PAQR5, ADCY10, TULP2, NTN1, OR2J2, P2RY13, RHOBTB2, PRDM4, BRAP, ATP5F1A, GLRA3, SIGLEC6, TBX4, GNAT3, KCNB1, TRHDE, ARHGAP11A, EPRS1, TRMT44, CLCA3P, ZNF263, NACA4P, DUSP7,
TAP2, SLTM, WAPL, CCDC82, GYS2, RBMY2FP, CPTP, TUBB6, IFNA2, NYX, CREBBP, SYNCRIP, KDR, CTF1, RNF17, SYCE1L, PIAS4, VCL, DHX15, EPS15L1, ZNF574, RNPS1, IFNA5, HERC4, ZNF668,
H2BC12, RIPOR2, PDZD7, PTH, CHAF1A, MLNR, AJAP1, ANKRD34C, TXK, TAF5, JUNB, PPY, DHFRP3, TSBP1, BEAN1, CBLL1, GLP2R, BAIAP2L2, MGAM, GS1-600G8.3, HAUS6, ZNF142, SLITRK3, CST4, USP29,
IFNA1, MTNAP1, BMP5, MTMR10, MORC1, TRPC4, GRIA4, MAGEC3, KIAA0408, KCMF1, KCNC2, SLC67A2, GPR25, BRD7P3, ZRSR2, PANK4, RAB35, SRPRA, RRN3, SPO11, PICALM, FNBP1, ZFP69B, OR2W1, F11R,
FGR, KCNJ4, PDE6C, TBC1D30, YY1AP1, TEAD4, RASA1, ZC3H14, DGKI, NMBR, TACR1, IFNA16, EPHA7, RBBP6, IL1RAPL1, RPA4, TAS2R10, DLGAP2, MYBL1, CDC25A, ENTREP2, MC4R, AGBL3, TAF1A, CHST7,
SLC8A1, AHCTF1, QTRT2, INTS7, TLL2, TMEM184B, DDX17, CDH4, CYP7A1, NSD2, EPB42, GUCY2F, ZNF674, ULK4, KCNV1, FASLG, CDK13, DRD4, KLC1, NMT1, ZNF609, ADAM23, ROBO4, ZNF214, GCM1,
DPPA4, PBOV1, IL4, FOXN1, COL4A2, ZNF84, SLC24A2, SLC15A3, B4GALT3, USP7, SLC22A13, WDHD1, TSPAN2, TLK2, EFNA1, KLKB1, NKX2-1, NELL2, LIN28A, JTB, VPS50, WDR82, CER1, GRIN2B, TTC28,
PITPNM3, OR1A2, DMWD, KCNMB2, ZNF235, TAS2R7, ITGB1BP2, PTBP1, SRF, CHST8, APOBR, PLK4, CPEB3, GTF3C4, R3HDM1, NUP153, REXO4, ZNF287, CTPS1, EEF2, DGS2, LPAR4, EXO1, MPIG6B, GABRG3,
CAMK1G, LARS1, ADGRB3, NOP2, PIMREG, RRP15, ESM1, H2BC13, PLEKHA8P1, PAX4, CNMD, GZMH, GID4, GRID2, LHCGR, ADAM2, MTOR, KRT35, MOGAT2, AQR, TRAF2, FAM13C, NCSTN, GPR173, ABCF1,
NTNG1, RPLP0, CCNA2, SYN3, FFAR3, FCGR3B, UBE2G1, ZNF135, RFPL1, AAR2, PACSIN2, ADAM7, UBQLN3, PEX5L, OGDH, CHFR, HLA-G, CRYBA2, S1PR2, ZNF197, PCDHB8, INSM1, SCN11A, GFI1B, NRDE2,
CDYL, CUL3, ENO1, EIF1, CHST11, CLSTN2, RFPL1S, HOXC13, FOXRED2, PVT1, CLSPN, RPS2, MYO7B, DIAPH3, KRTAP5-9, ZNF254, CDC25C, USP6NL, MCF2L2, FEN1, CENPI, FUT9, MSL3, CNNM4, CCR3,
ARCN1, TMEM115, SUV39H2, HSPA12A, ZNF34, ZNF236, ZBED8, DCX, ZCCHC4, NAA60, KIF24, CPT2, NKX2-2, KLHL4, ATP8B3, AP4E1, CFAP43, NANOG, SOX13, CDK17, RAB3GAP1, CCDC144A, TGOLN2, ZNF549, ZNF157,
RHBDL1, GPR88, SLC52A2, BICRAL, ZNF442, ADAR, DNAJA1, TNFSF13B, GPRC5D, RAC1, TSPAN4, ZBTB7A, ZBTB33, RMDN3, PCYT1B, TRIM27, ASIC3, HJURP, GYPE, TRMT61A, KLRF1, CRYGA, ELOA, ZNF780B
